Organism: Homo sapiens
Source: Enrichr library LINCS L1000 Chem Pert
Set type: genes differentially expressed after treatment with a drug or compound
Resource: https://clue.io/

Up-regulated or higher (77):
GJD2, HNRNPA3, PREPL, PPP2R5A, ATP6V0E1, PTMA, AHNAK, CAPZA2, ALDH1A2, WFDC8, JUN, ENPP1, DIPK2B, NOX4, EIF3G, KIRREL1, METTL4, GYG2, PSEN1, KPNA1, PMS2P3, PON1, PEA15, LDB3, CASQ2,
ADAMTS8, EPS8L1, OPRM1, RBM42, SLC26A1, CDC14B, PRL, HNRNPH2, PODNL1, LPCAT4, GADD45A, C14orf93, TM4SF1, CTRB2, SLC29A1, LOC100170939, ANK2, BCKDHB, UGCG, LST1, TMT1A, HLA-DRA, MMP1, TMEM230, RHOV,
ITGB5, TGM1, VAT1, TMEM97, MAPRE3, KBTBD11, PLSCR2, STUM, ATP6V1F, DUSP7, DDX60, LAMB4, ITGA2B, FKBP1A, VIPAS39, APMAP, ASXL2, APOA1, NEU2, DLEC1, CASP1, CD80, GNL3L, LHX2, PRDM2,
CALU, NSUN5P1

Down-regulated or lower (123):
ABCD2, ACO2, ACTN2, ADAMTSL3, ADH7, ALDH7A1, AMDHD2, ANK1, APOE, ARID5B, ASAP3, ASGR1, ASRGL1, ATP6V0E2, BCR, BIN3-IT1, BNIP3L, BRD4, BSPRY, BTG3, C11orf71, C5, CADM4, CALM1, CAPRIN1,
CASP5, CCDC25, CCR9, CDC27, CDC45, CDH3, CDHR1, CENPC, CEP83, CEP85, CHIC2, CNOT4, COASY, COL8A1, COL8A2, COQ8A, CREBBP, CRLF1, CROCC, CYP3A5, DAP, DCC, DDX28, DHRS2, DMP1,
DMXL2, DNAH17, DNAJC12, DNAJC4, DOK4, EDNRB, EGFR, EIF1AX, EML3, ENTREP3, ERLIN1, FADS2, FAM53C, FAP, FBXO9, FGFR2, FOXG1, FSTL3, GATA4, GDPD5, GLI2, GRB7, GRIK1, GYS1, HAGH,
HDGFL3, HECW1, HEG1, HFE, HMBS, HMOX2, HRH4, HSD17B11, IGSF9B, IKBKE, ISG20, JADE2, KAT6A, KRT8P12, LCOR, LGI1, LINC00652, MAPKAPK2, MAPKAPK5-AS1, MYRF, NOSIP, NUS1P3, PAX8, PGRMC1, PHGDH,
PIN1, PLEKHM1, PLK1, PRB1, PRDX6, PSMC6, PSMD2, PTK2B, RAB11B, RAB3GAP1, RBM15B, RECK, RHOV, SCP2, SGCB, SINHCAF, SMIM8, SORBS3, TASOR2, TCERG1, TOMM70, TUBB6, UFM1

Gene list: CPC017 SKB 24H-daunorubicin-10.0
